Organism: Homo sapiens
Source: Enrichr library HDSigDB Human 2021
Set type: gene signatures collected for Huntington's disease research
Resource: https://www.hdinhd.org/

Genes (22):
ANO3, CHN1, CPNE4, FOXP2, HTR2A, IPCEF1, IRAG2, KCNMB4, KCNV1, KHDRBS3, LMO4, NEUROD6, NPTX1, PDE1A, PRDM8, PTPRK, RASL10A, RYR2, SATB2, SLC17A7, SV2B, XYLT1

Gene set: Neuronal Community 4 Gene Signature PMID26060301
Study: PMID:26060301
